# CPC013 VCAP 6H-BRD-K28789065-10.0

Organism: Homo sapiens
Source: Enrichr library LINCS L1000 Chem Pert
Set type: genes differentially expressed after treatment with a drug or compound
Resource: https://clue.io/

Up-regulated or higher (24):
- CA12 (carbonic anhydrase 12)
- FRZB (frizzled related protein)
- RASGRF1 (Ras protein specific guanine nucleotide releasing factor 1)
- ACOT9 (acyl-CoA thioesterase 9)
- ARHGAP28 (Rho GTPase activating protein 28)
- ATP2B1 (ATPase plasma membrane Ca2+ transporting 1)
- IGHM (immunoglobulin heavy constant mu)
- ACSBG1 (acyl-CoA synthetase bubblegum family member 1)
- ZNF91 (zinc finger protein 91)
- ACKR4 (atypical chemokine receptor 4)
- ARID5B (AT-rich interaction domain 5B)
- AMDHD2 (amidohydrolase domain containing 2)
- DCHS2 (dachsous cadherin-related 2)
- RASA1 (RAS p21 protein activator 1)
- AAGAB (alpha and gamma adaptin binding protein)
- DYRK1B (dual specificity tyrosine phosphorylation regulated kinase 1B)
- HSPH1 (heat shock protein family H (Hsp110) member 1)
- ITPR1 (inositol 1,4,5-trisphosphate receptor type 1)
- ZNF586 (zinc finger protein 586)
- TRAPPC11 (trafficking protein particle complex subunit 11)
- DICER1 (dicer 1, ribonuclease III)
- NCK2 (NCK adaptor protein 2)
- CTRB2 (chymotrypsinogen B2)
- SORBS3 (sorbin and SH3 domain containing 3)

Down-regulated or lower (10):
- CCNC (cyclin C)
- PLCB3 (phospholipase C beta 3)
- SMNDC1 (survival motor neuron domain containing 1)
- CHML (CHM like Rab escort protein)
- WASHC3 (WASH complex subunit 3)
- IL6ST (interleukin 6 cytokine family signal transducer)
- PPP1CA (protein phosphatase 1 catalytic subunit alpha)
- CASKIN2 (CASK interacting protein 2)
- GPER1 (G protein-coupled estrogen receptor 1)
- POU3F2 (POU class 3 homeobox 2)
